# VSNL1

Organism: Homo sapiens
Source: CM4AI KOLF21J CRISPRi Gene Perturbation Atlas, Harmonizome

Up-regulated genes (268):
HAL, ACTR3C, KLHL27, VWC2L, HAPLN2, MOBP, CD19, MUC13, TBC1D10C, C22orf42, BMP5, PLIN1, SPMIP10, CA9, PGA5, TRAPPC10, IL32, ITPR2, TTLL2, PALD1, CD151, PRG3, TNNI1, AIFM3, OR51M1,
SYNGR4, APBB1, ASGR2, FABP12, ADAM18, VMA22, MYH2, KANK4, SLC16A5, CITED4, MPIG6B, LITAFD, ZNF436, MYO16, DPEP1, KANSL3, NTRK1, PCDHA7, TMEM72, SPMIP11, EIF4B, C7orf57, HCRTR1, XKRX, PLA2G2A,
PRPS1, RNF17, SLC41A2, PTGDR2, SKOR2, RRAD, ELL, EBI3, FAM3D, SPATA7, ALLC, PI15, TIMELESS, WDR81, NWD1, TMEM213, ADCY4, C22orf15, MIP, NHLRC1, POLA1, CNGA3, GPR22, NEU3, TEX12,
MYMK, BHLHA9, SULT1A4, THSD1, TMEM156, HP, GALNTL5, IL27, DOCK2, PDCD7, NPNT, CCDC42, GOLGA3, TMEM151A, NPPC, DERPC, ZNF98, HAPSTR2, SSC4D, H2AC17, CCDC158, PRR15, CEP295NL, CXCL1, SNTN,
CCN5, AQP6, P2RX1, UNC13C, ADAMTS18, TEAD2, TSPAN1, RAB3IP, LMOD3, SLC22A6, CYP2C18, SERPIND1, LMO3, CBY2, SGMS2, RIPOR2, ZFC3H1, ANGPTL2, VCL, CDA, POU3F1, PPP2R2C, LASP1NB, CLEC4A, SDSL,
FRAT1, BTNL9, NMT1, AIFM2, GFRAL, TRIM10, IER3IP1, IL21R, CIBAR2, COPZ2, TTLL8, MEIOB, IRAG2, PDCD1LG2, NPPA, MINAR2, HECTD2, BRINP2, TPH2, FCN3, HEY1, CCDC170, TLR8, ACBD3, RIIAD1,
C3AR1, SCAF8, VCAM1, LRRC24, ZNF804A, PLEKHG7, SPINK7, PRELID2, MAJIN, MMAB, TBX22, RHCG, RIMBP2, MEIS2, UPK1A, EXOC3L1, PRSS54, ZNF835, ZMYM1, RNF208, NR1I3, RFX7, TFPI, CCDC152, FRMPD1,
C10orf105, MORN1, FREY1, POU4F1, FRMD7, TBC1D16, ZNF233, RNF144A, LBHD1, XYLT2, BCL2A1, KIF4B, UTS2, HSF5, CLEC4D, LPAR5, SPHK1, AKAP3, SOWAHB, FGL2, HIVEP1, RBP4, ALKBH1, NDST4, DEGS2,
ZNF740, TDRD9, GPR12, GPR35, CLIP4, NHLRC4, FAM229A, SPTBN1, PCDHGB6, PDE6A, TOR4A, DIPK2B, ZNF461, LCN15, ANO3, TMEM176B, LRRC69, OPRL1, CTSE, GNG8, MAGEB17, ACVR1, MT1M, CPB2, EDDM3A,
ZNF793, RAD21L1, LOC122526780, SNX19, SMPDL3B, NCOA3, SIDT1, FOSB, ENO1, ANKFN1, AVIL, CD96, PCDH10, CFAP298, KCNA6, PCMT1, PTGDS, OR8D4, PDE1B, MTCP1, IFNL4, IL4I1, RBM47, LECT2, VPS33B,
OR52H1, ACER1, AMBP, TMIGD3, CHRNA9, BKGD, IGFL2, P2RY13, BEST3, AJM1, MYO9A, ADAM12, FUT2, HLF, APOBEC3H, FOXR1, PTGER1, EFCAB8
